Gene set: pancreatic ductal adenocarcinoma DOID-3498 mouse GSE53659 sample 699
Species: Mus musculus
Database: Enrichr library Disease Perturbations from GEO
Study: GSE53659
Set type: genes differentially expressed in disease samples or models against controls
Resource: http://www.ncbi.nlm.nih.gov/geo/

Up-regulated or higher (499):
1200015M12Rik, 1200016E24RIK, 1810009J06Rik, 3930401B19Rik, A130040M12Rik, Abhd4, Abi3bp, Acp5, Acsl5, Acta2, Actb, Actg1, Actg2, Actn4, Actr3, Ada, Adh1, Akp3, Akr1a1, Aldoa, Aldob, Alox5ap, Alpi, Anxa1, Anxa2,
Anxa3, Anxa5, Ap2m1, Aplnr, Apoa1, Apoa4, Apoc2, Apoe, App, Aqp1, Arf1, Arhgdia, Arhgdib, Arpc2, Atp5f1a, Atp5f1b, Atp5f1d, Atp5mc3, Atp5pd, Atp5pf, Atp6v0c, Atp6v0e, AY761184, B2m, Basp1,
BC094435, Bcap31, Bgn, Bicc1, Bsg, Btg1, C1qa, C1qb, C1qc, C1s1, C3, C4b, Ca2, Cald1, Calm1, Calm2, Calr, Capns1, Ccdc80, Ccl21a, Ccl6, Ccl9, Ccn2, Cd44, Cd52,
Cd74, Cd81, Cd9, Cdc42, Cdh1, Cdh11, Cdhr5, Ces2c, Cfd, Cfl1, Cfp, Chchd2, Chil3, Cilp, Ckb, Cldn7, Clec4n, Clec7a, Clic1, Clptm1l, Cltc, Clu, Cnn2, Cnn3, Col1a1,
Col1a2, Col3a1, Col4a1, Col4a2, Col5a1, Col5a2, Col6a1, Col6a2, Col6a3, Coro1a, Cotl1, Cox4i1, Cox5a, Cox5b, Cox6a1, Cox6b1, Cox6c, Cox7a2, Cpxm1, Crip1, Crip2, Csf1r, Csrp2, Cst3, Cstb,
Ctnna1, Ctnnb1, Ctsb, Ctsc, Ctsd, Ctse, Ctsh, Ctss, Ctsz, Cyb5a, Cyb5r3, Cyba, Cyc1, Cygb, Cyp3a11, Cyp3a13, Dazap2, Dbi, Dcn, Defa24, Defa29, Defa5, Dennd5a, Dstn, Dynll1,
Dynlrb1, E430024C06RIK, Ear12, Ear3, Ecm1, Efhd2, Eif1, Eif3f, Eif4a1, Eif5a, Elob, Eno1b, Epcam, F2r, Fabp1, Fabp2, Fat1, Fau, Fbln2, Fcer1g, Fcgbp, Fcgr2b, Fcgr3, Fcgrt, Fkbp1a,
Fkbp9, Flna, Fn1, Fndc3b, Fstl1, Fth1, Ftl1, Fxyd3, Fxyd5, Fzd1, Gabarap, Gapdh, Gas6, Gdi2, Gkn3, Gm10335, Gm10709, Gm12481, Gm12508, Gm13430, Gm16374, GM19420, Gm3150, GM3601, Gm5526,
Gm5805, Gm6402, Gm6788, Gnai2, Gnb2, Gng5, Golm1, Gpi1, Gpx1, Gpx3, Gpx4, Grn, Gsn, Gsta1, Gsta4, Gsto1, H19, H2-Aa, H2-Ab1, H2-Eb1, H2-K1, H2-T23, H2ac23, H3f3b, H3f5,
Hbb-b1, Hexa, Hexb, Higd2a, Hint1, Hmgn1, Hmgn2-ps1, Hsp90ab1, Hspa8, Htra1, Idh1, Ier3, Ifi30, Ifitm2, Ifitm3, Igfbp3, Igfbp4, Igfbp7, Igh-VJ558, Igkv6-23, Igkv8-30, Islr, Itgb2, Itgb5, Itm2a,
Itm2b, Itm2c, Jchain, Rbp2, Krt18, Krt19, Krt20, Krt7, Krt8, Lamp1, Lamp2, Laptm4a, Lasp1, Lcn2, Ldha, Lgals1, Lgals2, Lgals3, Lgals3bp, Lgals4, Lgals9, LHFP, Lilrb4a, Litaf, LOC100048552,
LOC100503721, LOC630855, Loxl1, Lrg1, Lsp1, Ltf, Lum, Ly6a, Ly6d, Ly6e, Lypd8, Lypd8l, Lyz1, Lyz2, Mapk3, Mdh2, Mfap5, Mfge8, Mgp, Mgst1, Mknk2, Mmp14, Mmp2, Morf4l1, Morf4l1-ps1,
Morf4l2, Mpeg1, Mrc1, Mrfap1, Msn, Psap, Mtch1, Muc17, Mxra8, Myadm, Myh9, Myl12a, Myl12b, Myl6, Myl9, Nckap1, Ndufa13, Ndufa3, Ndufb11, Nedd8, Nfkbia, Nherf1, Nme2, Npc2, Nptn, Ear2,
Oaz1, Oaz1-ps, Olfm4, Olfml3, Pabpc1, Pcbp1, Pcolce, Pdgfrb, Pebp1, Pfn1, Pgd, Pglyrp1, Pigr, Pkm, Plac8, Plin2, Pls3, Pltp, Pnp, Pomp, Postn, Ppia, Ppp1ca, Ppp1cc, Ppp2r1a,
Ppy, Prap1, Prdx1, Prdx5, Prelp, Prnp, Prom1, Prr13, Psmb3, Psmb4, Psmb7, Psme1, Ptma, Pyy, Rac1, Rbbp7, Rbp1, Reg3b, Reg3g, Rhob, Rnaset2b, Rpl10a, Rpl13, Rpl13a, Rpl14,
Rpl14-ps1, Rpl18, Rpl18a, Rpl19, Rpl23a, Rpl24, Rpl27, Rpl27a, Rpl28, Rpl3, Rpl34, Rpl35a, Rpl36, Rpl36a, Rpl37a, Rpl6, Rpl7, Rpl7a, Rpl8, Rpl9, Rplp0, Rplp2, Rps10, Rps11, Rps13,
Rps15, Rps15a, Rps16-ps2, Rps18, Rps2, Rps21, Rps23, Rps26, Rps27rt, Rps3a1, Rps5, Rps8, Rpsa, S100a10, S100a11, S100a6, Sat1, Scara3, Scpep1, Sdc1, Selenow, Serpina3n, Serpinb6a, Serpine2, Serpinf1,
Serping1, Serpinh1, Sfrp1, Spp1, Sh3bgrl3, Shisa5, Gda, Slc25a3, Slc25a5, Snrpd2, Snrpe, Snx17, Snx3, Sparc, Sparcl1, Spink4, Sprr2a1, Sprr2a2, Sptan1, Sqstm1, Srgn, Sulf2, Sumo2, Syngr2, Tagln,
Taldo1, Tapbp, Tff1, Tff3, Tgfbi, Tgm2, Thbs1, Thy1, Timp1, Timp2, Timp3, Tkt, Tm4sf4, Tm4sf5, Tma7, Tmbim1, Tmbim6, Tmem176a, Tmem176b, Tmem50a, Tmem98, Tmsb10, Tmsb4x, Lcp1, Tpi1,
Tpm2, Tpm4, Tprg1l, Trf, Tuba1a, Tuba1b, Tubb5, Txn1, Txnip, Tyrobp, Ubb-ps, Ubc, Ugt1a10, Uqcrb, Uqcrc1, Vamp8, Vasp, Vcp, Vdac2, Vil1, Vim, Vkorc1, Ywhah

Down-regulated or lower (101):
Pcbd1 Slc39a5 Cela3b LOC100044627 Rps6-ps4 Dmbt1 Gnmt Phgdh Cpb1 Pycr1 Pah Pabpc4 Tpt1 Gm12191 Gp2 Mt1 Asns Sycn Eef1a1 Gm6756 Prss3b Tmed6 P4hb Amy2a4 Reg1
Ctrc Rpl17-ps9 Lcmt1 Uba52 Vtn Gm4076 Aqp12 Selenop Pdia2 Pla2g1b Clps Dap Hamp2 Tff2 Prss1 Rnase1 Erp27 Rpl5 Nucb2 Prdx4 Reg3d Gstp1 Zg16 Prss2 Edem1
Ang Arhgdig Cckar Cuzd1 Cela1 Pnlip Edem2 Ctrl Rpl41 Rap1gap Cel Gamt Tmed11 Spink1 Serpini2 Pnliprp2 Rpl12 Klk1b9 Sel1l Nupr1 Slc38a5 Klk1 Gatm Rpl10 Prss3
Rps24 1810028F09Rik Ero1b Ahcy Retreg1 Reg2 Rpl23 Cpa2 Ggh Klk1b5 Rpl39-ps1 Try5 Reep5 Cela2a Rrbp1 Pnliprp1 Gal Tram1 Mcfd2 Cpa1 Rps27l Gm3579 Sec11c Serp1 Ctrb1
Amy1
